praziquantel-7228
Homo sapiens, Harmonizome dataset CMAP Signatures of Differentially Expressed Genes for Small Molecules

Set type: small molecule perturbation
Association: gene-small molecule associations by differential expression of gene following small molecule perturbation
Measurement: gene expression by microarray

Increased expression (99):
- RIF1 (replication timing regulatory factor 1)
- CYP2A6 (cytochrome P450 family 2 subfamily A member 6)
- MTA1 (metastasis associated 1)
- SRI (sorcin)
- RNASE2 (ribonuclease A family member 2)
- STK3 (serine/threonine kinase 3)
- GPR85 (G protein-coupled receptor 85)
- BCL2 (BCL2 apoptosis regulator)
- NDOR1 (NADPH dependent diflavin oxidoreductase 1)
- SPOCK3 (SPARC (osteonectin), cwcv and kazal like domains proteoglycan 3)
- AK2 (adenylate kinase 2)
- HLA-DMB (major histocompatibility complex, class II, DM beta)
- KIF1C (kinesin family member 1C)
- ST7 (suppression of tumorigenicity 7)
- AK1 (adenylate kinase 1)
- FDPS (farnesyl diphosphate synthase)
- SETD1A (SET domain containing 1A, histone lysine methyltransferase)
- PDE4C (phosphodiesterase 4C)
- ZCCHC24 (zinc finger CCHC-type containing 24)
- SNX13 (sorting nexin 13)
- CLCA2 (chloride channel accessory 2)
- GBP2 (guanylate binding protein 2)
- SIPA1L3 (signal induced proliferation associated 1 like 3)
- PTCRA (pre T cell antigen receptor alpha)
- ASIC1 (acid sensing ion channel subunit 1)
- HR (HR lysine demethylase and nuclear receptor corepressor)
- NEU3 (neuraminidase 3)
- PIK3R5 (phosphoinositide-3-kinase regulatory subunit 5)
- NFKB2 (nuclear factor kappa B subunit 2)
- HHEX (hematopoietically expressed homeobox)
- KHSRP (KH-type splicing regulatory protein)
- BAIAP3 (BAI1 associated protein 3)
- PRKAR1B (protein kinase cAMP-dependent type I regulatory subunit beta)
- MIR622 (microRNA 622)
- SLC5A2 (solute carrier family 5 member 2)
- CTBS (chitobiase)
- CTDSPL (CTD small phosphatase like)
- CD82 (CD82 molecule)
- FLT4 (fms related receptor tyrosine kinase 4)
- VN1R1 (vomeronasal 1 receptor 1)
- N4BP2L1 (NEDD4 binding protein 2 like 1)
- ROCK2 (Rho associated coiled-coil containing protein kinase 2)
- GALR3 (galanin receptor 3)
- MTSS1 (MTSS I-BAR domain containing 1)
- HSPG2 (heparan sulfate proteoglycan 2)
- HSD17B14 (hydroxysteroid 17-beta dehydrogenase 14)
- IRF8 (interferon regulatory factor 8)
- CAMK1 (calcium/calmodulin dependent protein kinase I)
- PIP5K1A (phosphatidylinositol-4-phosphate 5-kinase type 1 alpha)
- SVIL (supervillin)
- KLHL22 (kelch like family member 22)
- B3GNT3 (UDP-GlcNAc:betaGal beta-1,3-N-acetylglucosaminyltransferase 3)
- PARVA (parvin alpha)
- GABPA (GA binding protein transcription factor subunit alpha)
- IGFBP5 (insulin like growth factor binding protein 5)
- STOML1 (stomatin like 1)
- COPZ2 (coat protein complex I subunit zeta 2)
- PTPN11 (protein tyrosine phosphatase non-receptor type 11)
- TSPAN9 (tetraspanin 9)
- DRD2 (dopamine receptor D2)
- MIIP (migration and invasion inhibitory protein)
- CDH10 (cadherin 10)
- SLC13A4 (solute carrier family 13 member 4)
- ATM (ATM serine/threonine kinase)
- RALGDS (ral guanine nucleotide dissociation stimulator)
- FGB (fibrinogen beta chain)
- PCM1 (pericentriolar material 1)
- SYT5 (synaptotagmin 5)
- PDK4 (pyruvate dehydrogenase kinase 4)
- RIN3 (Ras and Rab interactor 3)
- GPR63 (G protein-coupled receptor 63)
- CD300A (CD300a molecule)
- ITPR3 (inositol 1,4,5-trisphosphate receptor type 3)
- PML (PML nuclear body scaffold)
- TAT (tyrosine aminotransferase)
- TUBA3C (tubulin alpha 3c)
- CD8A (CD8 subunit alpha)
- GSAP (gamma-secretase activating protein)
- SSPN (sarcospan)
- ELL (elongation factor for RNA polymerase II)
- PARD6B (par-6 family cell polarity regulator beta)
- TTC33 (tetratricopeptide repeat domain 33)
- DPYS (dihydropyrimidinase)
- KIAA0319L (KIAA0319 like)
- PRDM2 (PR/SET domain 2)
- CD3D (CD3 delta subunit of T-cell receptor complex)
- ALDOB (aldolase, fructose-bisphosphate B)
- CSHL1 (chorionic somatomammotropin hormone like 1)
- PLCB1 (phospholipase C beta 1)
- DCAF1 (DDB1 and CUL4 associated factor 1)
- CPD (carboxypeptidase D)
- KLF12 (KLF transcription factor 12)
- LIN7A (lin-7 cell polarity scaffold A)
- TMEM63A (transmembrane protein 63A)
- TBC1D17 (TBC1 domain family member 17)
- CNOT3 (CCR4-NOT transcription complex subunit 3)
- KIR2DL5A (killer cell immunoglobulin like receptor, two Ig domains and long cytoplasmic tail 5A)
- PKNOX2 (PBX/knotted 1 homeobox 2)
- NIPAL2 (NIPA like domain containing 2)

Decreased expression (100):
- ABHD18 (abhydrolase domain containing 18)
- ACTN4 (actinin alpha 4)
- ADGRE5 (adhesion G protein-coupled receptor E5)
- AKAP12 (A-kinase anchoring protein 12)
- ALPK1 (alpha kinase 1)
- ANKZF1 (ankyrin repeat and zinc finger peptidyl tRNA hydrolase 1)
- ARHGEF6 (Rac/Cdc42 guanine nucleotide exchange factor 6)
- ARMC6 (armadillo repeat containing 6)
- ASH1L (ASH1 like histone lysine methyltransferase)
- ASPHD1 (aspartate beta-hydroxylase domain containing 1)
- ATG2A (autophagy related 2A)
- ATP8B2 (ATPase phospholipid transporting 8B2)
- BCAS1 (brain enriched myelin associated protein 1)
- BCORL1 (BCL6 corepressor like 1)
- BEX4 (brain expressed X-linked 4)
- C12orf43 (chromosome 12 open reading frame 43)
- C1orf159 (chromosome 1 open reading frame 159)
- CAMTA2 (calmodulin binding transcription activator 2)
- CBR4 (carbonyl reductase 4)
- CCDC25 (coiled-coil domain containing 25)
- CCNT1 (cyclin T1)
- CEBPA (CCAAT enhancer binding protein alpha)
- CEP131 (centrosomal protein 131)
- CHKB (choline kinase beta)
- CHMP6 (charged multivesicular body protein 6)
- CNNM4 (cyclin and CBS domain divalent metal cation transport mediator 4)
- CYP26A1 (cytochrome P450 family 26 subfamily A member 1)
- DCAF13 (DDB1 and CUL4 associated factor 13)
- DCAF17 (DDB1 and CUL4 associated factor 17)
- DUSP2 (dual specificity phosphatase 2)
- DYNC2H1 (dynein cytoplasmic 2 heavy chain 1)
- ERCC5 (ERCC excision repair 5, endonuclease)
- ERN2 (endoplasmic reticulum to nucleus signaling 2)
- FAAH (fatty acid amide hydrolase)
- FAM169A (family with sequence similarity 169 member A)
- FBXO2 (F-box protein 2)
- FLRT3 (fibronectin leucine rich transmembrane protein 3)
- GPR87 (G protein-coupled receptor 87)
- GSTT1 (glutathione S-transferase theta 1)
- H2BC17 (H2B clustered histone 17)
- HAUS6 (HAUS augmin like complex subunit 6)
- HDAC3 (histone deacetylase 3)
- HECTD3 (HECT domain E3 ubiquitin protein ligase 3)
- IGFBP6 (insulin like growth factor binding protein 6)
- INF2 (inverted formin 2)
- IRX4 (iroquois homeobox 4)
- ITPRID2 (ITPR interacting domain containing 2)
- KLC2 (kinesin light chain 2)
- LRRC61 (leucine rich repeat containing 61)
- MED15 (mediator complex subunit 15)
- MEIS1 (Meis homeobox 1)
- MICAL1 (microtubule associated monooxygenase, calponin and LIM domain containing 1)
- MICAL3 (microtubule associated monooxygenase, calponin and LIM domain containing 3)
- MMP15 (matrix metallopeptidase 15)
- MRNIP (MRN complex interacting protein)
- NBEAL2 (neurobeachin like 2)
- NLK (nemo like kinase)
- NOCT (nocturnin)
- NRSN2 (neurensin 2)
- PACS1 (phosphofurin acidic cluster sorting protein 1)
- PCDHGB5 (protocadherin gamma subfamily B, 5)
- PDZRN3 (PDZ domain containing ring finger 3)
- PLD3 (phospholipase D family member 3)
- POLH (DNA polymerase eta)
- PTPN13 (protein tyrosine phosphatase non-receptor type 13)
- QTRT1 (queuine tRNA-ribosyltransferase catalytic subunit 1)
- RAD54L2 (RAD54 like 2)
- REST (RE1 silencing transcription factor)
- RFNG (RFNG O-fucosylpeptide 3-beta-N-acetylglucosaminyltransferase)
- RIBC2 (RIB43A domain with coiled-coils 2)
- RPL13P5 (ribosomal protein L13 pseudogene 5)
- SIRT6 (sirtuin 6)
- SKIC2 (SKI2 subunit of superkiller complex)
- SLC12A9 (solute carrier family 12 member 9)
- SLC8B1 (solute carrier family 8 member B1)
- SNAPC4 (small nuclear RNA activating complex polypeptide 4)
- SNX15 (sorting nexin 15)
- STX1A (syntaxin 1A)
- TBL1XR1 (TBL1X/Y related 1)
- TDRD1 (tudor domain containing 1)
- TEAD3 (TEA domain transcription factor 3)
- THBS3 (thrombospondin 3)
- TMC5 (transmembrane channel like 5)
- TRABD (TraB domain containing)
- UBXN6 (UBX domain protein 6)
- USB1 (U6 snRNA biogenesis phosphodiesterase 1)
- VASH1 (vasohibin 1)
- VPS37B (VPS37B subunit of ESCRT-I)
- VWA1 (von Willebrand factor A domain containing 1)
- WDCP (WD repeat and coiled coil containing)
- YBX2 (Y-box binding protein 2)
- ZBTB6 (zinc finger and BTB domain containing 6)
- ZFP69B (ZFP69 zinc finger protein B)
- ZKSCAN3 (zinc finger with KRAB and SCAN domains 3)
- ZNF141 (zinc finger protein 141)
- ZNF492 (zinc finger protein 492)
- ZNF573 (zinc finger protein 573)
- ZNF668 (zinc finger protein 668)
- ZNF669 (zinc finger protein 669)
- ZNF672 (zinc finger protein 672)
